# GSE131425_2_v_0_arg2_mouse

Organism: Mus musculus (genes given as human orthologs)
Source: Harmonizome dataset RummaGEO Gene Perturbation Signatures
Set type: gene perturbation
Association: gene-gene perturbation associations by differential expression of genes across RNA-seq samples from NCBI GEO
Measurement: gene expression by RNA-seq

arginase 2 wildtype mouse room air ( wt ra strain c57/129 lung /variation vs arginase 2 knockout mouse room air ( arg2ko ra strain c57/129 lung /variation arg2 / (RummaGEO, )

Increased expression (886):
SCAI, NEBL, AVL9, UBA3, DENND6A, CAV1, TUG1, EID1, S1PR1, MATR3, TMEM65, QKI, TWF1, VAMP4, LPAR4, TTPA, GOLT1B, SRSF7, ZFAND6, PDIA4, SMIM15, KIF5B, MICU3, PRKAA1, RAB14,
KBTBD7, EXOC5, INPP4B, DZIP3, FAM3C, HLTF, KIF18A, HYCC2, ABCE1, RHOJ, PHOSPHO2, CFL2, HSPB1, RGS1, AHCYL2, P2RY12, RAD23B, PRRG1, SLC25A17, MPC2, SLC25A36, RNF170, CDC27, FGL2, IL33,
PTBP3, KLHL9, DPY19L4, AZIN1, TOP2B, BRCC3, UHMK1, SGPP1, UBA6, GCK, YAF2, BMI1, UBQLN1, PANK3, TMEM165, RHOB, ABHD17B, IRF2BP2, FAR2, TMEM87A, CGGBP1, OTUD6B, MSANTD4, MMGT1, DNM1L,
FAM169A, STRAP, SEPTIN2, ODR4, HOOK3, LGALSL, YTHDC1, SLC35A3, RETREG1, ZNF518A, CYP1B1, C5orf24, UBE2J1, MARCHF5, STAG2, YME1L1, FAM204A, CALCRL, DSTN, HNMT, CHMP5, PI15, ZNF654, RELCH, CAVIN2,
SRI, CALM1, PPP3CB, SRSF11, RNF19A, HNRNPA0, C1D, TRA2B, RABGAP1L, APH1B, YY2, ERLN, GNG5, CUL5, KLHL13, MARS2, SYCP3, MORF4L1, CHPT1, RBM39, UBXN8, RAC1, GLS, UBE2A, UBE2N,
CDR2, ZFAND5, HES1, ITFG1, CACUL1, SH3BGRL, CPSF6, GOLPH3, TLCD4, SRSF1, CRELD2, RAB27B, UBE2B, PPP4R3B, ALCAM, CDC37L1, C6orf120, SPCS2, RAP1B, SKAP2, MORF4L2, PTGES3, POF1B, GLIPR2, SAMD9L,
RAB11A, C1GALT1, TSPAN8, RAB5A, PF4, TMX3, FLRT3, AASDHPPT, KRAS, DHX15, CUL3, ACBD3, SH3BGRL2, KCNE2, STK17B, MARCKS, CYP1A1, CHMP2B, BZW1, SANBR, FUNDC1, HIKESHI, RAB2A, CCDC50, LCORL,
CA8, TM9SF3, RAP1A, NIPAL2, KCTD12, MAL2, XIAP, PRPF39, ATP11C, FBXL3, ARHGAP5, SLC25A46, YWHAQ, RAMAC, LRRC8B, RAB1A, TSLIG2, SDC2, HSPA4, ZFR, MED21, TMEM135, KLHL7, PNPLA8, NRARP,
TYW5, PCMTD2, NCKAP1, ABHD13, CREB1, GOLGA7, APLN, ELOC, ABCB7, CSGALNACT2, PWWP3B, TASOR, PTP4A2, CRLS1, DCUN1D5, FABP5, TMEM263, GPM6B, RCN2, TC2N, RFK, PGGT1B, TPD52, CCNT2, POLR3F,
BET1, SLC18A2, CD226, PXDC1, UBE2G1, MBTPS2, GNG10, SACS, SLC44A1, CHML, DR1, PURA, C18orf54, ADO, MPLKIP, YWHAH, HMGB1, NPAS2, NUDT21, ARF4, NAA30, ETNK1, DCUN1D1, PCMTD1, NUDT4,
CPEB4, YOD1, SLC6A2, C3orf70, PPP1R14C, PAFAH1B1, PIGM, LRRC70, ST8SIA4, RSBN1, ARL8B, TRIM23, YTHDF3, MTF2, CREBZF, STAM, FUT9, YIPF5, RDX, CPNE3, SUMO1, CAPZA1, MFSD2A, NBEAL1, CDC42,
G2E3, YIPF6, CXADR, TP53INP1, FYTTD1, CMC4, BTG1, RO60, UBE2V2, KRIT1, DUSP1, IVNS1ABP, ZDHHC21, TSPAN13, CASD1, PAIP1, HSPA5, SRSF6, ZNF800, MARCHF7, SMIM13, NABP1, ZNF706, ADGRL4, PTPN4,
SLC71A2, NPR3, LEPROTL1, METAP2, IPO7, PPP3R1, RAB8B, GPBP1, ECM2, MDFIC, UBE2Q2, GABRP, AP3M1, COMMD8, ADAMTS1, ARRDC3, VAMP5, HDGFL3, ARL6IP6, FAM177A1, FAM174A, CLDN5, SDCBP, SERPINH1, C21orf91,
SCRN3, GGH, ATP2C1, FMR1, CSTF3, CCSER2, TRPT1, CNOT7, SEC62, SRGN, TMED5, ALDH6A1, VAPA, CRIPT, TAOK1, YWHAZ, RNF217, MNS1, SPOPL, PRSS23, LRRC58, IL13RA1, TMEM47, HAUS3, SLC30A4,
TM9SF2, SAR1B, H3-3B, ADAM10, CBX3, TMEM123, STXBP6, AGFG1, ESCO1, KDELR2, MYEF2, KPNA4, SUV39H2, GULP1, RIPPLY3, PTEN, PRKAR2B, WWTR1, IGF1, TMEM50B, RPF1, TXNL1, TMED7, HSPA4L, PNRC2,
SDHAF3, MEMO1, CD164, C15orf61, NCOA4, MFF, CYCS, SET, SELENOK, MAT2A, CACYBP, RNF2, ITM2B, PPID, FSD1L, SMC4, HSPA13, SSR1, PRP4K, CEBPD, AP1S2, ARL1, SLCO4C1, DDAH1, ACTR6,
CD53, IL1B, MPC1, CMPK1, PPM1K, SMIM3, ROCK1, MOSPD2, PTAR1, SLC12A2, CLOCK, ZNRF2, CTSC, GNAI1, SPRYD7, MYSM1, ANGPT1, HNRNPH1, MIER1, LNPK, KLHL15, KANSL1L, RAB18, TMEM243, RAB15,
MOB4, TMEM167A, MCL1, NUCKS1, SKP1, NETO2, SUB1, MTERF3, RBIS, CALM2, DERL2, BNIP2, CAB39, ATP6V1G1, AP3S1, CEBPB, SERP1, HPGD, LYPLA1, ENPP4, USP45, SPON2, DDX5, ARIH1, USP14,
RNF11, KPNA1, C1orf52, PRPF40A, PHF6, PHF20L1, GTF2A2, IGFBP3, IER3IP1, ANKRD49, TCEAL9, G3BP2, PLOD2, SMIM10L1, MOB1A, TLR4, RAB33B, SYAP1, RBM7, AGPS, EHF, PRKX, EIF5, AKIRIN1, KCNMB2,
TFRC, ABI1, ZBTB6, TMEM100, SLITRK2, CCDC39, CAAP1, SP3, THOC1, UBE2E3, SRSF10, DEK, GJA1, NIPA2, TMEM41B, COPS2, LIMS1, CDK19, TSPAN12, UBE2D3, DENND10, VOPP1, CANX, YIPF4, HMGCS1,
HNRNPLL, TWSG1, CNBP, NEK7, VEGFC, MOSPD1, PDIA6, HIF1A, HIPK3, HECA, VMP1, SNAP23, KBTBD3, KATNBL1, CHIC2, CCDC90B, TBC1D19, TTC14, TAF13, CEPT1, LPAR6, MZT1, PDCL, SERINC1, GPRIN3,
GCLM, CHIC1, RESF1, PDE4B, KLHL5, GATAD1, PDCD10, WSB1, CCDC88A, PPP4R2, FGD4, HAPSTR1, ZNF326, PTP4A1, TMC1, ZNF280D, SLC39A10, PCNP, CCDC152, H2AZ1, SC5D, VGLL3, CD24, ADM, RLIM,
VPS35, C2orf69, TPP2, NUDCD1, SRSF2, PDE12, PKN1, CCNE2, STX7, PTBP2, CAV2, SPRED1, ATL2, ORC4, LRIF1, IER2, DNAJC3, NDUFC2, TEX15, CERT1, RASL11A, ALG10, GADD45A, GASK1B, SCAMP1,
RNPC3, NDFIP1, CCNG1, RGS18, HSP90AA1, TCEA1, FBXL5, ECHDC1, CHTOP, THOC2, ARL5A, ARL5B, RNF141, LAMP3, API5, MED7, GCLC, MAFK, NUS1, CCDC71L, TMX1, MBNL1, NAE1, STEEP1, CCNL1,
AARD, SWT1, TMEM64, YAE1, SERBP1, UBL3, TMEM68, MMD, NXT2, REPS2, TSPAN2, OTUD4, PKN2, HNRNPC, CLCN4, DIPK2A, MTPN, PAFAH1B2, PTMA, PIK3C2A, EIF4E, ZDHHC20, TRNT1, MOB1B, MTDH,
BNIP3L, MBNL3, ACVR2A, OGN, ACBD5, SELENOF, ARL2BP, TMEM168, STYX, SRSF3, ARMC1, MANEA, MIB1, ARGLU1, VMA21, OXCT1, POLE4, SYPL1, ARL15, SELENOT, ASF1A, PALS1, RP2, GPM6A, CHUK,
CHMP1B, ATP5MC3, CSNK1A1, CREM, ID4, PGRMC1, C3orf38, UBXN2A, RANBP6, SLC38A2, TMEM106B, RNFT1, PPP1CB, CEP15, ATAD1, SEMA3C, VBP1, SLF1, HSPE1, DSEL, RSRC2, MAGT1, FUBP1, ARL6IP1, GHITM,
RIOK3, BPNT2, C17orf58, CDC73, CSTF2T, PSIP1, ZNF260, ABRACL, SUZ12, MINDY2, NADK2, LAMP2, GMFB, RNF138, RAB9A, DYNLT3, BDNF, FEM1C, ARL4A, RB1, CNIH1, ATXN7L3B, CLIC4, ZRANB2, MMRN1,
VPS37A, USP9X, PPP1R15A, CDK17, XPO1, CDKN1B, FAM199X, SPAAR, TXN, NFIL3, RAB10, CEBPG, ELOVL5, HCCS, PNRC1, NSG1, EIF1AX, HNRNPH2, EDIL3, CBFB, TCIM, NDUFAF4, AQP4, SUMO2, CLXN,
ZFP91, ANKRD13C, CD36, SELENOP, SEPTIN7, TAF1D, CISD2, ZNF24, MTCP1, H3-3A, LSM8, CHRM2, OGFRL1, IFRD1, RRM2B, GDA, ACADSB, OMD, IKZF5, LRRCC1, SAMTOR, RNF13, EMP1, ARPP19, RNF103,
SPTSSA, PPP6C, ETF1, DNAJB9, LAPTM4A, SGK1, POLR3K, THBD, JAM2, COG5, TRAPPC2, SPPL2A, PPP3CA, KITLG, CDC50A, CYSLTR1, JUND, RMND5A, ZNF281, SPIN4, LITAF, REXO2, CTNNB1, RC3H2, MOSMO,
PPIG, ACKR3, KLF6, TM4SF1, EPM2AIP1, SNTB1, RAB12, RPE, TNPO1, TRAM1, DRAM2, TSC22D1, CAPZA2, ACSL4, TSPAN7, ERO1A, UBE3A, SKIL, CALR, MCTS1, DDX3X, TMCO1, MBNL2, CCNI, RAB6A,
SACM1L, FRK, NTRK2, KLHL28, IKZF2, RSAD2, LIN7C, VPS54, GTF2A1, RNF139, USP33, YES1, SNX10, SSR3, TMSB4X, SCOC, ATP6AP2, BMAL1, LZTFL1, LNPEP, PPP1R2, MEX3C, RNGTT, MME, NAA50,
ZBTB41, BTG3, PICALM, CHM, RASA1, LOX, PKIA, PARD3, RAP2C, CD46, LYVE1, LYSMD3, PGM2L1, SIAH1, CLK4, TMEM33, SYNCRIP, TMED2, FAR1, SMARCAD1, PAIP2, CLEC4E, IDI1, NAB1, ARF6,
ACER3, BMPR1A, UBE2W, LAPTM4B, PURB, MRPS14, OSBPL8, PPP1R12A, SOCS6, POLR2M, FAM76B, ZC2HC1A, CCNC, TAX1BP1, TCEAL8, ASPN, JCHAIN, IGIP, GABPA, OSTN, METTL4, ARMCX3, TPM4, GNPNAT1, FAM8A1,
TIA1, RTN4, SNX13, ARFIP1, ZNF367, TXLNG, TM2D1, ATP5MG, HMGB2, ST13, SEH1L

Decreased expression (501):
ABCA2, ABCA4, ABCD1, ABHD2, ABL1, ABLIM1, ABLIM3, ACAA2, ACE, ACKR5, ACVRL1, ADAM19, ADAR, ADCY9, ADGRF5, ADGRG1, ADGRL3, AEBP1, AFF1, AGAP1, AGRN, AHNAK, AHNAK2, AKAP13, AKNA,
ALDH9A1, AMBRA1, AMHR2, ANAPC2, ANKHD1, ANKRD11, ANKRD52, ANO1, ANO6, ANPEP, ANXA11, APBB1IP, ARFGEF2, ARG2, ARHGAP17, ARHGAP21, ARHGAP26, ARHGAP31, ARHGAP35, ARHGEF1, ARHGEF11, ARHGEF18, ARHGEF2, ARHGEF26, ARID1A,
ARSB, ASAP1, ASH1L, ATF7IP, ATP2A3, ATXN2L, AXL, B3GNT2, B4GALNT1, BAG6, BAHCC1, BAZ2A, BCAS3, BCL11A, BCOR, BCORL1, BGN, BICRA, BLK, BPTF, BRD4, BTK, C1orf226, C1QTNF1, C6orf132,
CA4, CACNA1I, CAMK2A, CAMKK1, CARD10, CARD11, CARD6, CBL, CCDC187, CD180, CD19, CD2, CD22, CD79A, CD79B, CDAN1, CDC42BPB, CDH5, CDIP1, CDK18, CEP170B, CEP250, CGN, CHD4, CHD7,
CHD8, CHERP, CIC, CIITA, CNOT12, COL4A2, COL6A3, CORO6, CORO7, CPT1A, CRACR2A, CRY2, CSF1R, CSF2RB, CSK, CTDSP2, CTSK, CUX1, CYFIP2, DAG1, DBP, DCHS1, DIP2B, DLL4, DNM2,
DOCK2, DOCK6, DOCK8, DOP1B, DOT1L, DSG2, DSPP, DTD2, DYNC1H1, ECE1, EEF2, EIF3B, ELF4, EMILIN2, EP300, EPOP, EPPK1, ESYT1, EVPL, EXPH5, FAAH, FARP1, FAT1, FAT2, FBRS,
FCER2, FCMR, FLCN, FLNA, FMNL1, FN1, FNBP1, FNDC1, FOXK1, FRY, FSTL4, FURIN, FXYD1, FYCO1, FZR1, GAA, GALNS, GBF1, GGA2, GIGYF1, GIT2, GNS, GOLGB1, GON4L, GPRC5A,
GRAMD1B, GRK2, GTF2I, GTPBP1, GYS1, HCFC1, HCK, HDAC7, HECTD4, HELZ, HIVEP3, HLA-DMB, HMBOX1, HMCN1, HNRNPUL2, HOXC5, HUWE1, HYDIN, IGF2R, IGFBP5, IGSF10, IKZF3, IL27RA, INF2, INPP5D,
IPO13, IQGAP1, IQSEC1, IRAK3, IRF2, ITGA3, ITGAL, ITGAX, ITPR3, JAKMIP1, KANK2, KAT6A, KCNAB2, KCNC3, KDM3B, KDM5C, KDM6B, KIAA0513, KIF1A, KIF21B, KLF13, KLHDC3, KMO, KMT2A, KMT2B,
KMT2C, KMT2D, KMT2E, LAMB3, LAMC1, LAMC2, LAPTM5, LAX1, LGALS1, LGALS3, LGALS3BP, LIMA1, LRP1, LRP4, LRRK1, LTBP3, LTBP4, LY9, MAML2, MAP2K3, MAP3K9, MAP4, MAP4K1, MAP4K4, MAPK12,
MARK2, MDC1, MED12, MED15, MEF2D, MICAL3, MINK1, MLXIP, MMP11, MNT, MRTFA, MSN, MTCL2, MTHFD1, MTHFD1L, MTOR, MTSS2, MUC1, MUC16, MUC5AC, MUC5B, MYCBP2, MYH10, MYH7B, MYH9,
MYO18A, MYO1C, MYO9B, MYOF, NAV1, NAV2, NCKAP5, NCKAP5L, NCOA1, NCOR2, NFATC1, NFATC2, NFIC, NISCH, NOTCH2, NR1D1, NR1D2, NSD1, NUMA1, NUP210, NUP214, NYNRIN, OSBPL6, PACS1, PADI2,
PALD1, PARP4, PATJ, PAX5, PCDH1, PCDHGB1, PCDHGC3, PCNT, PCNX1, PDCD11, PDE4A, PEAK1, PER1, PER3, PHF1, PI4KA, PIEZO2, PIGQ, PITPNM1, PITPNM2, PKD1, PKNOX2, PLB1, PLBD2, PLCB1,
PLCG2, PLD3, PLEKHA6, PLEKHG5, PLEKHM1, PLXNA1, PLXNA4, PLXNB1, PLXNB2, PMM1, PNKD, PNPLA2, PODN, POGZ, POLR2A, POM121C, POR, PPCDC, PPL, PPP1R13B, PPP1R9B, PRDM16, PRELP, PRPF8, PRR12,
PRRC2A, PRRC2C, PRSS50, PRSS8, PSD4, PSME1, PTK2B, PTPN23, PTPRO, PTPRS, PXDN, RARA, RASAL3, RASD2, RASSF4, RBM33, RERE, RIPOR1, RNF123, RNF43, ROS1, RPL17, RPL18A, RPL3, RPL6,
RPRD2, RPS16, RPS6KA1, RRBP1, RREB1, RXRA, S100A6, S1PR2, SAFB2, SAMHD1, SAP130, SCNN1A, SDC3, SEC14L3, SEC16A, SEC24C, SEMA4D, SEMA6A, SETD1A, SETD1B, SF3A2, SFTPB, SGSH, SH2D4A, SHANK2,
SIDT1, SIGLEC1, SIK3, SIN3A, SIPA1L1, SLC24A4, SLC25A23, SLC2A9, SLC39A4, SLC44A2, SLC5A6, SLC6A9, SLC9A1, SLCO2A1, SMAP2, SMARCC2, SNRNP200, SORCS2, SORL1, SP100, SPEN, SPIB, SPINT1, SPTAN1, SPTBN1,
SRCAP, SRGAP1, SRRM2, SSC5D, SSH1, STARD9, STAT2, STON1, STXBP2, SUFU, SUPT6H, SVIL, SYK, SYNE1, SYNE2, SYNRG, TACC2, TANC1, TAOK2, TBC1D2B, TEF, TET3, TGFBI, THSD4, TIMP2,
TLN1, TMEM131L, TMEM72, TNRC18, TNS1, TNS2, TNS3, TNXB, TP53BP2, TPCN1, TRAF3IP3, TRAK1, TRAPPC9, TRERF1, TRRAP, TTC28, TUBB4A, UBAP2, UBN1, UBR4, UNC45B, USP19, UTRN, VASN, VAV1,
VCL, VPS13C, VPS13D, VPS18, VWA8, WASF2, WDFY3, WDFY4, WDR6, WIZ, YIPF3, ZC3H4, ZC3H7B, ZER1, ZFYVE26, ZHX2, ZMIZ1, ZMIZ2, ZNF169, ZNF318, ZNF512B, ZNF592, ZNF609, ZNF704, ZSWIM8,
ZZEF1

Study: GSE131425
Link: https://rummageo.com/term-search?q=GSE131425
